CPC006 EFO27 6H-pi 103 hydrochloride-11.1
Homo sapiens, Enrichr library LINCS L1000 Chem Pert

Set type: genes differentially expressed after treatment with a drug or compound
Resource: https://clue.io/

Up-regulated or higher (117):
- ADCY1 (adenylate cyclase 1)
- AHCYL2 (adenosylhomocysteinase like 2)
- ALDH18A1 (aldehyde dehydrogenase 18 family member A1)
- AP2S1 (adaptor related protein complex 2 subunit sigma 1)
- APMAP (adipocyte plasma membrane associated protein)
- APOE (apolipoprotein E)
- APOF (apolipoprotein F)
- AQP9 (aquaporin 9)
- ARID3B (AT-rich interaction domain 3B)
- ARID4B (AT-rich interaction domain 4B)
- ARIH1 (ariadne RBR E3 ubiquitin protein ligase 1)
- ARSD (arylsulfatase D)
- ASPN (asporin)
- ATAD2 (ATPase family AAA domain containing 2)
- ATG12 (autophagy related 12)
- ATP6V0E1 (ATPase H+ transporting V0 subunit e1)
- BLNK (B cell linker)
- BLOC1S1 (biogenesis of lysosomal organelles complex 1 subunit 1)
- BMP10 (bone morphogenetic protein 10)
- C6orf62 (chromosome 6 open reading frame 62)
- CACNB2 (calcium voltage-gated channel auxiliary subunit beta 2)
- CAPN1 (calpain 1)
- CAPN10 (calpain 10)
- CCKBR (cholecystokinin B receptor)
- CCL5 (C-C motif chemokine ligand 5)
- CD4 (CD4 molecule)
- CDC14B (cell division cycle 14B)
- CDC42 (cell division cycle 42)
- CENPN (centromere protein N)
- CFAP68 (cilia and flagella associated protein 68)
- CLDN15 (claudin 15)
- CLEC4A (C-type lectin domain family 4 member A)
- CPN2 (carboxypeptidase N subunit 2)
- CTNNAL1 (catenin alpha like 1)
- CTSE (cathepsin E)
- DCTD (dCMP deaminase)
- DENR (density regulated re-initiation and release factor)
- DHRS12 (dehydrogenase/reductase 12)
- DLGAP2 (DLG associated protein 2)
- DMWD (DM1 locus, WD repeat containing)
- DNTTIP2 (deoxynucleotidyltransferase terminal interacting protein 2)
- DPF2 (double PHD fingers 2)
- DUSP7 (dual specificity phosphatase 7)
- ECHDC1 (ethylmalonyl-CoA decarboxylase 1)
- EHMT1 (euchromatic histone lysine methyltransferase 1)
- ENPP1 (ectonucleotide pyrophosphatase/phosphodiesterase 1)
- EPS8 (EGFR pathway substrate 8, signaling adaptor)
- ERG28 (ergosterol biosynthesis 28 homolog)
- ESR1 (estrogen receptor 1)
- FAM234B (family with sequence similarity 234 member B)
- FUBP1 (far upstream element binding protein 1)
- GNAI3 (G protein subunit alpha i3)
- GPER1 (G protein-coupled estrogen receptor 1)
- HACL2 (2-hydroxyacyl-CoA lyase 2)
- HESX1 (HESX homeobox 1)
- HLA-DRA (major histocompatibility complex, class II, DR alpha)
- HMX1 (H6 family homeobox 1)
- HSPA13 (heat shock protein family A (Hsp70) member 13)
- HTR5A (5-hydroxytryptamine receptor 5A)
- IL13RA1 (interleukin 13 receptor subunit alpha 1)
- IL16 (interleukin 16)
- IL6ST (interleukin 6 cytokine family signal transducer)
- IPO9 (importin 9)
- ITGB3 (integrin subunit beta 3)
- KAT7 (lysine acetyltransferase 7)
- KBTBD11 (kelch repeat and BTB domain containing 11)
- KCNK7 (potassium two pore domain channel subfamily K member 7)
- KHDRBS3 (KH RNA binding domain containing, signal transduction associated 3)
- KIAA0753 (KIAA0753)
- KLF3-AS1 (KLF3 antisense RNA 1)
- KPNB1 (karyopherin subunit beta 1)
- KRT84 (keratin 84)
- LHCGR (luteinizing hormone/choriogonadotropin receptor)
- LMO4 (LIM domain only 4)
- LSM14A (LSM14A mRNA processing body assembly factor)
- MSX1 (msh homeobox 1)
- MVB12B (multivesicular body subunit 12B)
- NPBWR2 (neuropeptides B and W receptor 2)
- NPM1 (nucleophosmin 1)
- NPR2 (natriuretic peptide receptor 2)
- NR0B1 (nuclear receptor subfamily 0 group B member 1)
- NR0B2 (nuclear receptor subfamily 0 group B member 2)
- NR2F6 (nuclear receptor subfamily 2 group F member 6)
- NRG1 (neuregulin 1)
- NRXN2 (neurexin 2)
- PGRMC1 (progesterone receptor membrane component 1)
- PLPBP (pyridoxal phosphate binding protein)
- PMP22 (peripheral myelin protein 22)
- PMPCA (peptidase, mitochondrial processing subunit alpha)
- PNLIPRP2 (pancreatic lipase related protein 2 (gene/pseudogene))
- PRKX (protein kinase cAMP-dependent X-linked catalytic subunit)
- PRY (PTPN13 like Y-linked)
- PTMA (prothymosin alpha)
- PWP1 (PWP1 homolog, endonuclein)
- PYY (peptide YY)
- RARB (retinoic acid receptor beta)
- RB1 (RB transcriptional corepressor 1)
- RECK (reversion inducing cysteine rich protein with kazal motifs)
- SIGLEC8 (sialic acid binding Ig like lectin 8)
- SLC11A2 (solute carrier family 11 member 2)
- SNTB2 (syntrophin beta 2)
- SPICE1 (spindle and centriole associated protein 1)
- ST3GAL6 (ST3 beta-galactoside alpha-2,3-sialyltransferase 6)
- STX1A (syntaxin 1A)
- SULT1E1 (sulfotransferase family 1E member 1)
- TAPBPL (TAP binding protein like)
- TCF20 (transcription factor 20)
- TM4SF1 (transmembrane 4 L six family member 1)
- TMEM230 (transmembrane protein 230)
- UCP3 (uncoupling protein 3)
- VIPAS39 (VPS33B interacting protein, apical-basolateral polarity regulator, spe-39 homolog)
- YWHAE (tyrosine 3-monooxygenase/tryptophan 5-monooxygenase activation protein epsilon)
- ZNF33B (zinc finger protein 33B)
- ZNF365 (zinc finger protein 365)
- ZNF629 (zinc finger protein 629)
- ZNF768 (zinc finger protein 768)
- ZWILCH (zwilch kinetochore protein)

Down-regulated or lower (60):
AADAC ABCA2 ADAM18 ADARB1 ADH5 ADRB3 ANO10 AP1M2 ARHGAP35 ARID5B ATP2B1 ATXN10 BEX4 BTD BZW1 C6orf47 CACYBP CCPG1 CEACAM5 CFLAR CILP COL18A1 CR2 CRK DNPH1
DPY19L2P2 DYNC2LI1 EIF3H ERAL1 ESRRA ESS2 EXOC6B FAM120A FAM222B FGA FIRRM FLJ42627 GP2 HEBP1 HFE HLF HLTF IARS2 IGFBP1 KLHL21 KNOP1 NALF2 NKAPD1 PHGDH PMAIP1
RPL39L SMYD3 TERF2IP ZNF821 ZNF83 ZNF862 ZSCAN12 ZSCAN16 ZYX ZZEF1
